CTSG
Homo sapiens, Harmonizome dataset LINCS L1000 CMAP CRISPR Knockout Consensus Signatures

cathepsin G. The protein encoded by this gene, a member of the peptidase S1 protein family, is found in azurophil granules of neutrophilic polymorphonuclear leukocytes. The encoded protease has a specificity similar to that of chymotrypsin C, and may participate in the killing and digestion of engulfed pathogens, and in connective tissue remodeling at sites of inflammation. In addition, the encoded protein is antimicrobial, with bacteriocidal activity against S. aureus and N. gonorrhoeae. Transcript variants utilizing alternative polyadenylation signals exist for this gene. [provided by RefSeq, Sep 2014] (NCBI Entrez Gene Database, 1511)

Link: https://ncbi.nlm.nih.gov/gene/1511
Set type: gene perturbation
Association: gene-gene associations by differential expression of gene A following perturbation of gene B
Measurement: gene expression by L1000 assay

Increased expression (250):
CXCL14, ADIRF, CHI3L1, PTN, TXNDC9, MT1E, HOPX, ID4, PLIN2, SLC25A46, TSPYL5, DHRS2, CD320, ARMCX6, MT1M, IFI27, AZGP1, CKS2, CCL4, TARP, KRT14, LTF, SC5D, CRYAB, MT1X,
FABP7, CLU, VCAM1, MT1F, TM4SF1, SRGN, MYBL1, SF3A2, NPTX2, ICAM2, OXTR, FKBP1B, KLK6, DHCR24, SERPINA1, BCAT2, HPGD, CPB1, SEC61G, ABCB1, GNG11, PENK, FIS1, CEP15, MAD2L1,
NPY1R, LCP1, GLDC, MT1H, SLC1A1, RNASE1, ERBB2, ETNK1, UGT2B28, KCNJ16, ALOX15B, CYP1B1, MSMO1, DLK1, ZBTB18, NAT1, TMEM176B, PSMD2, SAMSN1, ZDHHC13, GPM6B, UPP1, AGA, TUBB2B, SLC30A1,
CYB5A, LYPD1, GSPT2, DCPH1, ENOPH1, ADGRL4, ABAT, SEMA5A, SLC19A2, PRDX2, PUF60, QPCT, RPS27L, NNMT, DPY19L4, MT1G, BCAP31, LGALS1, ESR1, PDLIM4, PDGFD, CHCHD7, ITM2C, GPRC5B, C1D,
TFF3, APOC1, GPX7, S100A11, KRT7, LY75, TCIM, CREM, CCNE2, TFB2M, RAB1B, KRT15, ATG2A, EMP2, SOCS2, TRAPPC4, PFDN4, TMT1A, ZNF267, STK17A, PIR, TMSB15A, SMAD7, SCUBE2, FGF13,
LSM5, AXIN1, HSD17B12, GLA, SCG5, RPA3, PDZK1IP1, PTGER4, JCHAIN, SNRPG, GPR137B, PAK1IP1, KIF1A, RNPS1, GGH, BHLHE41, DYNLT3, CDH2, MT1HL1, AGT, GLS, COX7B, DOK5, NXT2, GAREM1,
PITX3, SGCB, SPP1, PTGDS, PRDX4, AMD1, BTG2, CCNH, S100P, PCP4, ZBTB10, MSN, AGO2, NTRK2, CTSK, COX17, THUMPD1, PPDPF, MAGED2, PCDH17, HAUS3, LEPR, PCSK1N, PTS, FRZB,
IGFBP4, HOXD1, ARMCX3, TPD52, CHMP6, DUSP5, TRMT61B, G3BP2, MAL, GSTT1, APOLD1, MCOLN1, COMMD8, CXCL6, G3BP1, S100A4, ECHDC3, LSM6, TENM1, GCA, SLIRP, PPM1B, MTCL1, STK26, LGALS3,
SERPINI1, TIMP4, CCL2, NCOA2, RNF19B, FASTKD3, ETF1, SASH1, ZNF593, ADGRG2, MELK, FDFT1, CCNC, NPC2, HCLS1, SLC38A1, DCK, KRT19, CYFIP2, MT2A, TLE1, DDX10, CITED1, PMM2, SOCS1,
NAA40, ZNF443, CDKN2C, CGRRF1, RBM15, TMEM134, PNOC, ELN, KLRB1, LYRM1, MDFIC, NINJ2, COQ10B, FBXO5, MOSPD1, CHMP4A, ARPC4, GTF2B, GOLT1B, BST2, SLC61A1, GCC2, GCLM, UNC45A, MEOX1

Decreased expression (250):
GRB7, COL15A1, ITGA6, OXA1L, COG7, CD14, PCNA, ATP2A2, PRNP, CAMK2N1, YBX3, ALDH1A3, IFI44L, OAS2, TMEM230, SRSF1, NVL, LAMB1, CKAP4, RGS10, OAS3, VNN1, ZKSCAN1, SEMA3C, NREP,
FLNA, HERC6, ABCG1, IVNS1ABP, MX1, MEIS1, ITPRID2, KLF4, NELL1, GUCY2C, SPARC, CALD1, EIF5A, ADAM28, OAS1, GANAB, EIF2S3, PBX3, CRISP3, F2RL1, SET, RBFOX2, GNAQ, TCN1, COL1A2,
CELSR1, ACTG2, ACTA2, COG5, USP18, FOXN3, FBN1, PLCB4, RAB25, WNT5A, MYH11, TMC5, NUSAP1, PALLD, EIF4B, CLEC2B, SVIL, TARBP1, INSM1, PWP1, TSPAN8, IPO7, GLG1, LTBP1, TPX2,
CHKB, MEIS2, MACF1, CHGB, FHOD3, TUBA1A, SNAP25, EDNRA, ABCA1, PRB4, EXOC5, GNA13, MAP7, GALNT12, GTF2I, CREG1, AARS1, MLXIP, LPO, FXYD3, PPP1CC, SOBP, PDAP1, OPHN1, MYO1B,
PEG3, CHST1, DCBLD2, RDX, SCARB2, RFC2, GSDMB, DAZAP2, NBPF10, COCH, LGALS9, FKBP1A, GUSBP3, REEP1, ACTB, NUPR1, FNTB, GDI2, TSPAN4, EHF, RSAD2, SUN1, SLC6A15, MAB21L2, CAPRIN1,
CA2, RBPJ, NKX3-1, F5, GRK2, ME2, GSE1, HP1BP3, FST, ESD, ABCF2, MMP12, AKT1, ATF4, FGFBP1, PSAP, FOSL1, AP1S1, P4HB, PAX6, TNC, SLC25A37, CXCL10, HEY1, PAK1,
TRIOBP, EIF6, MAPK14, RGCC, ITPR1, SNAPC3, RBBP4, COPA, MEF2C, WNK1, ACLY, PJA2, DAPK1, HSP90B2P, RARRES1, PIEZO1, GSDME, NCAPD2, ITGA5, PITX1, HLTF, AHNAK, PLEKHS1, DDX60, CSDE1,
MAVS, FRS2, ATRN, SCGB2A1, CD1D, NT5E, ST13, ADORA2B, BCHE, E2F2, GSN, TSPAN1, ADD3, PLEK2, AMPD3, TCAF1, CCNL2, ATP2B4, EGFR, UBR5, PLN, LCP2, COL6A1, IGLL1, ZNF91,
ACKR3, AK1, SPIN1, ANO1, PRKAR2B, CCNB1IP1, ZMYND8, MCL1, TTC3, ANGPT1, PTHLH, CYFIP1, NR4A2, CLNS1A, PRB1, TCF4, ACO2, GASK1B, LILRB3, AHCYL1, FERMT1, CTSS, SCGB1A1, COL4A2, PTPN22,
RUNX1, SAMD9, DCTN4, ERO1A, COL5A1, ZMYND11, ARTN, ASAP2, BTBD3, DES, KIF1B, ACTN1, INHBA, DUSP1, ALDH3A2, CD44, SPEN, COL4A5, MVP, SLC16A1, ASPH, STATH, CLIP1, SH2B3, GNAS
